TCF4 KD HUMAN GSE18560 CREEDSID GENE 1275 DOWN
Homo sapiens, ChEA3 benchmark signatures

Content: genes that go down after a single transcription factor is knocked out, knocked down or overexpressed (GEO study)

Genes (247):
ABHD14B, AHCY, AHSA1, ANP32B, APEX1, ASCL2, ASF1B, ATIC, ATP1B1, ATP1B3, BANF1, BMP4, BZW2, C1QBP, CCDC86, CCNG1, CCT2, CCT3, CCT6A, CD320, CD44, CD81, CDK4, CDKN3, CFAP20,
CISD1, CKS1B, CKS2, CLDN2, DANCR, DDX21, DDX39A, DKC1, DPYSL2, DYNC2I2, EBPL, EEF1B2, EIF3B, EIF3CL, EIF3E, EIF3I, EIF4A1, EIF4EBP1, EMG1, EPHB3, EPHX1, ERH, ETS2, FABP5, FBL,
FEN1, GCSHP5, GGCT, GINS1, GMDS, GNPDA1, GPX1, GPX2, GTF3A, H1-10, H2AX, H2AZ1, H4C3, HAUS1, HMGA1, HMGB1, HMGB2, HMGN2, HNRNPA1P10, HNRNPAB, HNRNPL, HSP90AA1, HSP90AB1, HSPD1, HSPE1,
IARS1, ID3, IFRD2, IMPDH2, INTS13, JTB, KARS1, KITLG, KPNA2, LBR, LDHB, LGR5, LMNB1, LSM7, MAD2L1, MCM2, MCM3, MCM5, MCM6, MCM7, MIR1244-3, MLEC, MRPL15, MRPL16, MRPL3,
MRPL36, MRPL37, MRPS2, MRPS24, MRPS6, MT1E, MT1F, MT1G, MT1H, MT1HL1, MT1X, MT2A, MTHFD1, MYC, MYH4, NAP1L1, NHP2, NME1, NME1-NME2, NMU, NPM1, NSMF, NUCLEOLIN, ODC1, PA2G4,
PABPC1, PABPC3, PABPC4, PAICS, PCLAF, PCNA, PHB2, PIGY, PKM, POLD2, POLE3, POLR2G, POM121C, POP5, PPA1, PPIF, PPP1R1B, PPT1, PRC1, PRDX4, PRMT1, PRPF19, PSAT1, PSMB5, PSMG1,
PTDSS1, PTGES3, PTMA, PTMAP5, PTTG1, RACK1, RAN, RANBP1, RCN1, RFC4, RPA2, RPL13A, RPL13AP6, RPL14, RPL17, RPL19, RPL22L1, RPL23, RPL24, RPL26, RPL27, RPL30, RPL32, RPL34, RPL35A,
RPL36, RPL36A, RPL4, RPL7A, RPL7L1, RPL8, RPL9, RPLP0P6, RPS17, RPS23, RPS26, RPS29, RPS3, RPS4X, RPS5, RPS6, RPS7, RPS8, RRM2, RUVBL1, RUVBL2, SAC3D1, SAPCD2, SERBP1, SET,
SETP4, SIGMAR1, SLC12A2, SLC18B1, SLC3A2, SLC7A5, SLIRP, SNRPB, SNRPD1, SNRPG, SNU13, SOX9, SPCS1, SRM, SRSF2, SSRP1, STARD7, TESC, TFRC, TIMM50, TMEM123, TMEM147, TMEM97, TNS4, TOMM5,
TOMM6, TP53, TRABD2A, TRAP1, TRIM28, TRMT112, TUBB, TUBB3, TUBB4B, TUFM, TXNDC12, TXNDC5, TYMS, UBE2M, UBE2S, UHRF1, UNG, UQCRFS1, YBX1, ZNF511, ZNRF3, ZWINT
